LJP009 A549 24H-GSK-429286A-0.37
Homo sapiens, Enrichr library LINCS L1000 Chem Pert

Set type: genes differentially expressed after treatment with a drug or compound
Resource: https://clue.io/

Up-regulated or higher (4):
COLEC12, KRT19, RGCC, RNASE1

Down-regulated or lower (9):
- IGFBP7 (insulin like growth factor binding protein 7)
- MT1E (metallothionein 1E)
- MT1F (metallothionein 1F)
- MT1H (metallothionein 1H)
- MT1X (metallothionein 1X)
- POLG2 (DNA polymerase gamma 2, accessory subunit)
- PRKCA (protein kinase C alpha)
- SERPINE1 (serpin family E member 1)
- TM4SF1 (transmembrane 4 L six family member 1)
